Organism: Homo sapiens
Source: Enrichr library RNA-Seq Disease Gene and Drug Signatures from GEO
Set type: genes differentially expressed between conditions of a GEO RNA-seq study
Resource: http://www.ncbi.nlm.nih.gov/geo/

Up-regulated or higher (497):
ABCC1, ABCC4, ABHD2, ABHD4, AC010970, AC138969, ACADVL, ACCS, ACSS1, ACTB, ACTG1, ACTN1, ACTN4, ADAM8, ADCY6, ADCY7, ADD1, ADGRG1, AFF1, AHSA2P, ALAD, ALDH16A1, ALDOA, AMPD2, ANK1,
ANKRD11, ANKRD33B, ANP32B, AP1B1, AP2A1, AP2M1, AP3D1, APOBEC3C, ARAP1, ARHGAP45, ARHGAP6, ARHGDIA, ARHGEF1, ARID1A, ARPC1B, ATP13A1, ATP2A3, ATP6V0C, ATXN2L, AZU1, BAG6, BLVRB, BNIP3, BRD2, BTBD2,
CAD, CALM3, CAPN1, CAPN15, CAVIN2, CBFA2T3, CCND3, CCNL2, CD36, CD63, CD74, CDT1, CFL1, CHERP, CITED2, CKB, CLCN4, CLCN7, CLU, CLUH, CMIP, CMTM5, COMT, COPA, COQ8A,
CPOX, CPSF1, CPXM1, CS, CSF2RB, CSK, CSNK2B, CST3, CST7, CTDSP1, CTNNA1, CTSA, CYB5R3, DAAM1, DAZAP2, DDX17, DDX54, DENND4B, DGKZ, DIAPH1, DIDO1, DLC1, DMTN, DNAJC6, DNMT1,
DOT1L, DYNC1H1, EEF2, EGR1, EIF1, EIF3B, EIF3C, EIF3F, EIF4G1, ELANE, ENG, EP300, EP400, EPN1, ESYT1, FADS2, FAM171A1, FASN, FBLN2, FBRS, FBRSL1, FECH, FERMT3, FHOD1, FKBP8,
FLNA, FLOT2, FMNL1, FOS, FSCN1, FTH1, FURIN, G6PD, GAB3, GALNT2, GATA1, GATA2, GATAD2A, GCN1, GFI1B, GIGYF1, GLUL, GMPR, GNB2, GOLGA8A, GP1BA, GP1BB, GP9, GPAA1, GPI,
GPX1, GSE1, GSN, GUCY1B1, H3P6, HBA1, HBB, HBD, HBG2, HCFC1, HDAC7, HECTD4, HEMGN, HERC2, HERC2P2, HEXIM1, HGS, HIPK2, HK1, HLA-C, HMGA1, HNRNPUL2-BSCL2, HPS1, HSPG2, HUWE1,
ILF3, ILK, IMPDH2, INF2, INPP5D, INPPL1, INTS1, INTS11, IRAK1, IRF2BP2, ITGA2B, ITGA6, ITGB2, ITGB3, KCNH2, KDM5C, KHSRP, KLC1, KLF1, KMT2B, KMT2C, KMT2D, LAMTOR1, LAPTM5, LARP1,
LAT, LCP2, LDB1, LENG8, LIG1, LIMS1, LMNA, LMO2, LSS, LTBP1, LYL1, LYZ, MACF1, MAFG, MAN2A2, MAN2C1, MAVS, MAX, MAZ, MCFD2, MCM2, MCM3, MCM5, MED12L, MEF2C,
MGAT4B, MGLL, MICAL1, MICAL3, MICALL2, MIDEAS, MIF, MKI67, MLLT6, MLXIP, MMRN1, MPIG6B, MPO, MPP1, MPRIP, MRTFA, MT-ATP6, MT-CO1, MT-CO3, MT-CYB, MT-ND1, MT-ND2, MT-ND4L, MT-ND5, MT-ND6,
MTATP6P1, MTHFR, MTSS1, MYBL2, MYC, MYH10, MYH9, MYO15B, MYO19, MYO1G, MYO9B, MZT2B, NADSYN1, NBEAL2, NBPF14, NCF4, NCLN, NCOR2, NFATC2IP, NID1, NISCH, NME4, NOL4L, NOP53, NOTCH2,
NPIPA1, NPIPB5, NRROS, NSUN5P1, NUCB1, NUMA1, NUP210, NUP50, OBSCN, ORAI2, P4HB, PABPC1, PBX1, PCBP1, PCNT, PDCD4, PDLIM1, PDPR, PEAR1, PF4, PFKFB4, PFKL, PFKP, PFN1, PGD,
PI4KA, PIEZO1, PKD1, PKD1P5, PKD1P6, PKN1, PLA2G6, PLCB2, PLCXD1, PLD3, PLEC, PLEK, PLXNB2, POLD1, POLE, POLR2A, POLR2E, POM121, POM121C, PPIF, PPP1CA, PPP1R9B, PPP6R1, PREX1, PRKAR2B,
PRKCSH, PRPF8, PRRC2A, PRRC2B, PRTN3, PSAP, PSTPIP2, PTBP1, PTGS1, PTK2B, PTPN6, QARS, RAB27B, RABL6, RAC2, RACK1, RAD23A, RAP1B, RAVER1, RCC2, RCOR1, RECQL4, REPIN1, RHOA, RHOG,
RIN3, RIPOR1, RIPOR3, RNF123, RNF24, RNF40, RNPEPL1, RP11-1212A22, RP11-958N24, RPL13, RPL18, RPL28, RPL36, RPL8, RPL9, RPLP1, RPLP2, RPS2, RPS4X, RREB1, RUNX1, S100A4, S100A6, SCAF1, SCAMP2,
SCAP, SCARB1, SCRIB, SEC16A, SEC61A1, SELENON, SELP, SEMA4D, SF1, SF3A1, SF3A2, SF3B2, SH3BGRL3, SHKBP1, SIGMAR1, SLA2, SLC12A6, SLC16A3, SLC25A1, SLC25A37, SLC25A6, SLC35E2B, SLC37A1, SLC38A10, SLC39A3,
SLC43A3, SLC44A1, SLC7A5, SLX1A, SMARCA4, SMCR8, SMG1, SNRNP70, SNRPA, SOS1, SPEN, SPINT2, SPN, SPNS1, SPTA1, SPTB, SRC, SREBF1, SREBF2, SRGN, SRRM1, SRRM2, SSBP4, STAT3, STAT5A,
STIM1, STOM, STRN4, STUM, STXBP2, STXBP5, SUGP2, SUPT5H, SUPT6H, SZT2, TAGLN2, TAL1, TCF3, TCIRG1, TFR2, TFRC, TGFB1, TGOLN2, THBS1, TIMP3, TKT, TLN1, TMBIM1, TMC8, TMEM164,
TMEM259, TMSB4X, TNPO2, TNRC18, TP53, TPM1, TPP1, TRABD, TRIM28, TRIM56, TRIM66, TRIR, TSPAN14, TSPAN32, TTC7B, TTLL12, TTYH3, TYK2, U2AF2, UBA1, UBE2O, UBR4, UCP2, ULK3, UNC13D,
UPF1, UROD, USP19, USP20, USP22, VARS1, VASP, VCAN, VCL, VPS37B, WASH5P, WDR1, WNK1, XK, YIF1B, YLPM1, ZFP36L2, ZFPM1, ZMIZ1, ZMYND8, ZNF385A, ZYX

Down-regulated or lower (495):
ACAT2, ACTR2, AFG3L2, AK2, AMD1, ANAPC1, ANK3, ANLN, ANP32A, ANP32E, ANXA1, ANXA6, APEX1, API5, APP, APPL1, ARHGAP11A, ARHGDIB, ARHGEF6, ARL6IP1, ARPC2, ARPC3, ASPM, ATAD2, ATP13A3,
ATP5F1A, ATP5F1B, ATP5F1C, ATP5MC2, ATP5MC3, ATP5PB, ATP8B4, B2M, BCAT1, BCLAF1, BIRC5, BST2, BTF3, BUB1, BUB3, BZW1, C1QBP, CALM2, CALR, CAND1, CANX, CAPRIN1, CAPZA1, CAT, CBX3,
CBX5, CCNA2, CCNB1, CCT2, CCT3, CCT4, CCT5, CCT6A, CCT7, CCT8, CD164, CD34, CD44, CD53, CDC42, CDCA7, CDK1, CDK6, CDV3, CENPE, CENPF, CEP170, CGGBP1, CHEK1, CKAP2,
CKAP5, CLNS1A, CNBP, CNOT7, CNTRL, COPB2, CORO1A, CPSF2, CRYBG1, CSDE1, CSE1L, CTSC, CYCS, CYP51A1, DBI, DDB1, DDX1, DDX18, DDX21, DDX3X, DDX3Y, DDX5, DDX6, DEK, DHFR,
DHX15, DHX9, DLGAP5, DNAJA1, DNAJC10, DNAJC8, DOCK11, DOCK2, DUSP3, ECT2, EEF1B2, EEF1G, EIF3A, EIF3CL, EIF3E, EIF3L, EIF4A1, EIF4A2, EIF4B, EIF4G2, EIF5, EMB, ENO1, EPB41, EPRS1,
ERH, ETF1, EZR, FABP5, FDFT1, FKBP1A, FKBP4, FLNB, FNBP1, FUBP1, FYTTD1, G3BP1, G3BP2, GAPDH, GART, GDI2, GHITM, GLIPR1, GLUD1, GNB4, GNL3, GNPTAB, H2AZ1, H3-3B, HACD3,
HDGF, HECTD1, HINT1, HLA-A, HLA-DRA, HMGB1, HMGB2, HMGCR, HMGCS1, HMGN1, HMGN2, HMMR, HNRNPA1, HNRNPA2B1, HNRNPA3, HNRNPC, HNRNPDL, HNRNPF, HNRNPH1, HNRNPH2, HNRNPK, HNRNPR, HNRNPU, HPGD, HSBP1,
HSP90AA1, HSP90AB1, HSP90B1, HSPA4, HSPA5, HSPA8, HSPA9, HSPD1, HSPH1, IARS1, IARS2, IDI1, IFI16, IGLL1, ILF2, INTS10, IPO5, IPO7, IQGAP1, IQGAP2, ITGA4, ITGB1, ITM2A, KARS1, KCTD20,
KIF11, KIF20B, KPNA2, KPNB1, KTN1, LAMP2, LAPTM4B, LARS1, LAT2, LBR, LCP1, LDHA, LDHB, LITAF, LMNB1, LRPPRC, LUC7L3, MACROH2A1, MAD2L1, MAT2A, MATR3, MCMBP, MDH1, METTL9, MIS18BP1,
MORF4L1, MORF4L2, MRPL3, MSI2, MSRB3, MT-ATP8, MT-CO2, MT-ND3, MTDH, MTRNR2L12, MTRNR2L8, MYB, NAA15, NACA, NAP1L1, NARS1, NASP, NBN, NCKAP1L, NCOA4, NDC1, NIN, NMD3, NOL11, NOP56,
NPM1, NREP, NRIP1, NT5C2, NUCB2, NUCKS1, NUCLEOLIN, NUDT21, NUP205, NUSAP1, OAZ1, ODC1, OGT, OLA1, OSTC, P2RY8, PAICS, PANK3, PAPOLA, PARP1, PCLAF, PCM1, PCNA, PDIA6, PDS5A,
PEBP1, PGK1, PHGDH, PNN, PNRC2, POLE3, POLR2B, PPA1, PPIA, PPIB, PPIP5K2, PPP1CB, PPP1CC, PPP2CA, PPT1, PRDX1, PRDX3, PROM1, PRP4K, PRPF40A, PRR11, PSIP1, PSMA1, PSMA4, PSMA6,
PSMB1, PSMD1, PTEN, PTGES3, PTMA, PTPRC, PUM2, RAB2A, RACGAP1, RAD21, RAN, RANBP1, RANBP2, RBM25, RBM3, RBM39, RBM8A, RBMX, RCC1, RFC3, RP11-572P18, RP11-641D5, RP11-673C5, RPL10, RPL10A,
RPL11, RPL12, RPL13A, RPL14, RPL15, RPL17, RPL19, RPL21, RPL22, RPL23, RPL23A, RPL24, RPL26, RPL27, RPL27A, RPL29, RPL3, RPL30, RPL31, RPL32, RPL34, RPL35, RPL35A, RPL37A, RPL39,
RPL4, RPL41, RPL5, RPL6, RPL7, RPL7A, RPL9P8, RPLP0, RPS10, RPS11, RPS12, RPS13, RPS14, RPS15A, RPS17, RPS18, RPS20, RPS23, RPS24, RPS25, RPS26, RPS27, RPS27A, RPS29, RPS2P5,
RPS3, RPS3A, RPS4Y1, RPS5, RPS6, RPS7, RPS8, RPSA, RRM1, RRP1B, RSL1D1, RSL24D1, SCAF11, SCARB2, SELL, SERBP1, SERP1, SET, SF3A3, SF3B1, SINHCAF, SKIC3, SKP1, SLC16A1, SLC25A36,
SLC38A1, SLC39A10, SMARCA5, SMARCE1, SMC2, SMC3, SMC4, SMCHD1, SMN2, SNRPD2, SORL1, SPAG5, SPTAN1, SPTBN1, SRP14, SRP72, SRP9, SRSF10, SRSF3, SRSF5, SRSF7, SSB, SSR1, SSR3, SSRP1,
ST13, STAB1, STAG2, STMN1, STT3B, SUB1, SUMO2, SUPT16H, SWAP70, SYNCRIP, SYPL1, TCEA1, TFAM, TM9SF3, TMA7, TMBIM6, TMED10, TMED2, TMEM123, TMPO, TMSB10, TNPO1, TOMM70, TOP2A, TOP2B,
TPM3, TPM4, TPR, TPT1, TPX2, TRA2B, TRAM1, TSN, TTC3, TUBA1A, TUBA1B, TUBB, TUBB4B, TXLNGY, TXN, TXNRD1, U2SURP, UBA2, UBA52, UBC, UBE2D3, UBE2K, UBE2N, UQCRB, USP1,
UTP18, VAMP8, VIM, VPS35, WDR43, XBP1, XPO1, XPOT, XRCC5, XRCC6, XRN2, YBX1, YME1L1, YWHAB, YWHAE, YWHAQ, YWHAZ, ZNF146, ZNF22, ZNF638

Set: MSI2 Hematopoietic Stem knockdown GSE70685
Study: GSE70685
